# Dapagliflozin ((2S)-1,2-propanediol, hydrate)_HEC-1-A

Organism: Homo sapiens
Source: Harmonizome dataset Tahoe Therapeutics Tahoe 100M Perturbation Atlas
Set type: drug perturbation
Association: gene-drug perturbation associations by differential expression of gene following drug perturbation
Measurement: gene expression by RNA-seq

Dapagliflozin ((2S)-1,2-propanediol, hydrate) perturbation in HEC-1-A cell line (Tahoe Therapeutics)

Increased expression (100):
MYH9, APP, PCBP2, RNF145, ZNF292, TBL1XR1, UGCG, MATR3, SMAD3, PPP2R2A, SNX9, KDM3A, HELZ, ERO1A, KMT2E, RPL3, NCKAP1, POTEF, USP9X, TFG, FNBP1L, SETD5, ICAM1, FHIP1A, RAD23B,
WAC, ERRFI1, OGA, MACF1, NUP58, UBA6, ACTR3, CCNL1, TOP2B, KMT2C, PGK1, MIER1, FNDC3B, RLF, KDM6A, CDC73, PPP1R15A, PHC3, DHX15, HSP90B1, PICALM, TPM3, PLEC, TNFAIP2, ITPR3,
VEZT, TRA2B, FTH1, GOLGA4, RPS18, ECPAS, SPOPL, ADAM9, FXR1, TNIP1, HNRNPDL, TRIO, CTNNB1, ZNF148, USP3, AFDN, UBE2E1, SPTBN1, PTBP3, PDIA6, HNRNPA1, FUBP1, ITGB1, QKI, AP3S1,
UBE2D3, EEF2, UBC, ANKRD28, TRA2A, VAPA, NEK7, PAWR, SBF2, EEF1A1, GPCPD1, SOD2, AXL, NPM1, ANXA11, UBQLN1, DIAPH1, SREBF2, TSC22D2, CTNNA1, SCRN1, PUM1, UBR5, NAMPT, STRN3

Decreased expression (100):
GAPDH TMSB10 ASPH MT2A HSP90AA1 ACTG1 ALCAM ZBTB20 TPT1 RPS6 RPL35A HMGA2 PSD3 SVIL IMMP2L PTMA FTL AGAP1 RPS8 DLC1 BICD1 DCBLD2 BPTF CD44 RPL23
BRIP1 RAD51B LRRFIP1 EGFR RPS19 PRELID2 UBE2E2 RPLP1 PCED1B RPL37A INTS6 PCSK5 EHBP1 RPL34 RFC3 RPL31 MACROD2 HERC4 RPL26 RPL9 TAS2R14 AEBP2 IGFBP3 S100A10 RPS27A
PMEPA1 RPL11 RPS17 CCDC138 ZSWIM6 RPL28 PATJ LIMCH1 RPS24 RPL12 PCNX4 RPL7A ITGA6 CCND1 TMSB4X SPATA13 CREB5 RPL19 LAMA4 PTPRK SH3KBP1 ATXN1 FHIT VDAC1 SCLT1
DIAPH3 SLC38A2 RPS3 SRGAP1 ATRX ZRANB3 PRKCA HMGB1 S100A9 GULP1 TTC3 N4BP2L2 RHEX SHANK2 ATG7 RACK1 LASP1 GPR39 RPS12 SCAPER ADAM32 LINGO2 TBCA NAALADL2 AHNAK
